# GSE199606 6 V 0 RICIN MOUSE

Organism: Mus musculus
Source: Enrichr library RummaGEO DrugPerturbations 2025
Set type: genes differentially expressed after treatment with a drug or compound
Resource: https://rummageo.com/

Up-regulated or higher (37):
Ak2, Clvs2, Cpxm1, Crhbp, Fam50b, Galns, Garin4, H3c1, Hoxd11, Hs3st5, Hsf5, Ina, Msc, Muc17, Naa10, Nhej1, Nkx3-1, Npy, Ntpcr, Nup50, Pgls, Pnma8a, Pold4, Psrc1, Pgf,
Pvalb, Serpinb2, Sh3bgrl3, Slc19a2, Slc20a1, Spem3, Sun3, Terb2, Thoc6, Tmem130, Uap1l1, Wee2

Down-regulated or lower (28):
Cpm, Med22, Arid2, Ccnd2, Apc, Fmo2, Wnt2b, F7, Zfp697, Crybg3, Tspan2, Aplp2, Fabp1, Clasp2, Tmem59, Enpp4, Gprc6a, Crebl2, Alcam, RNASE2, Ackr4, Pptc7, Grap2, Pcdhac1, Kmo,
Adgra3, Slc26a4, Sntb1

Study: GSE199606
